Set: Minodronic acid_BT-474
Species: Homo sapiens
Database: Harmonizome dataset Tahoe Therapeutics Tahoe 100M Perturbation Atlas
Description: Minodronic acid perturbation in BT-474 cell line (Tahoe Therapeutics)
Set type: drug perturbation
Association: gene-drug perturbation associations by differential expression of gene following drug perturbation
Measurement: gene expression by RNA-seq

Increased expression (100):
- RPL19 (ribosomal protein L19)
- GAPDH (glyceraldehyde-3-phosphate dehydrogenase)
- ASPH (aspartate beta-hydroxylase)
- RPS3 (ribosomal protein S3)
- MYH9 (myosin heavy chain 9)
- HSP90B1 (heat shock protein 90 beta family member 1)
- RPL23 (ribosomal protein L23)
- HSP90AB1 (heat shock protein 90 alpha family class B member 1)
- YWHAB (tyrosine 3-monooxygenase/tryptophan 5-monooxygenase activation protein beta)
- HSPA5 (heat shock protein family A (Hsp70) member 5)
- RPL35 (ribosomal protein L35)
- DSPP (dentin sialophosphoprotein)
- PRRC2C (proline rich coiled-coil 2C)
- RPS6KA3 (ribosomal protein S6 kinase A3)
- MT2A (metallothionein 2A)
- SET (SET nuclear proto-oncogene)
- HNRNPU (heterogeneous nuclear ribonucleoprotein U)
- TMSB4X (thymosin beta 4 X-linked)
- LOC112694756 (uncharaterized LOC112694756)
- PABPC1 (poly(A) binding protein cytoplasmic 1)
- RAD21 (RAD21 cohesin complex component)
- APP (amyloid beta precursor protein)
- ITGA2 (integrin subunit alpha 2)
- AHNAK (AHNAK nucleoprotein)
- ZMYND8 (zinc finger MYND-type containing 8)
- ARL6IP1 (ARL6 interacting reticulophagy regulator 1)
- CALM1 (calmodulin 1)
- FTH1 (ferritin heavy chain 1)
- CLTC (clathrin heavy chain)
- PSMD3 (proteasome 26S subunit, non-ATPase 3)
- SRRM2 (serine/arginine repetitive matrix 2)
- TC2N (tandem C2 domains, nuclear)
- CCNI (cyclin I)
- RPL12 (ribosomal protein L12)
- PTMA (prothymosin alpha)
- NAP1L1 (nucleosome assembly protein 1 like 1)
- CALM2 (calmodulin 2)
- RNF19A (ring finger protein 19A, RBR E3 ubiquitin protein ligase)
- KIF5B (kinesin family member 5B)
- HSPA8 (heat shock protein family A (Hsp70) member 8)
- RPS8 (ribosomal protein S8)
- SMYD3 (SET and MYND domain containing 3)
- HSP90AA1 (heat shock protein 90 alpha family class A member 1)
- ATP1B1 (ATPase Na+/K+ transporting subunit beta 1)
- APLP2 (amyloid beta precursor like protein 2)
- ZNF217 (zinc finger protein 217)
- RPL8 (ribosomal protein L8)
- EXT1 (exostosin glycosyltransferase 1)
- HMGB2 (high mobility group box 2)
- BZW1 (basic leucine zipper and W2 domains 1)
- PPP1R15A (protein phosphatase 1 regulatory subunit 15A)
- ABCC3 (ATP binding cassette subfamily C member 3)
- VAV3 (vav guanine nucleotide exchange factor 3)
- AREG (amphiregulin)
- RACK1 (receptor for activated C kinase 1)
- EEF2 (eukaryotic translation elongation factor 2)
- LDHA (lactate dehydrogenase A)
- NME2 (NME/NM23 nucleoside diphosphate kinase 2)
- RPS19 (ribosomal protein S19)
- PNN (pinin, desmosome associated protein)
- DYNLRB1 (dynein light chain roadblock-type 1)
- HIF1A (hypoxia inducible factor 1 subunit alpha)
- CANX (calnexin)
- EZR (ezrin)
- CALCOCO2 (calcium binding and coiled-coil domain 2)
- PHLDB2 (pleckstrin homology like domain family B member 2)
- LRRC59 (leucine rich repeat containing 59)
- ACIN1 (apoptotic chromatin condensation inducer 1)
- RPS27 (ribosomal protein S27)
- RPL3 (ribosomal protein L3)
- YWHAZ (tyrosine 3-monooxygenase/tryptophan 5-monooxygenase activation protein zeta)
- NPM1 (nucleophosmin 1)
- ACTG1 (actin gamma 1)
- TPM3 (tropomyosin 3)
- CENPF (centromere protein F)
- TXNRD1 (thioredoxin reductase 1)
- TPI1 (triosephosphate isomerase 1)
- OSMR (oncostatin M receptor)
- SPTBN1 (spectrin beta, non-erythrocytic 1)
- NCOA7 (nuclear receptor coactivator 7)
- HNRNPA2B1 (heterogeneous nuclear ribonucleoprotein A2/B1)
- SERPINA3 (serpin family A member 3)
- NAMPT (nicotinamide phosphoribosyltransferase)
- UBC (ubiquitin C)
- KRT18 (keratin 18)
- SMC1A (structural maintenance of chromosomes 1A)
- ANLN (anillin, actin binding protein)
- HNRNPH1 (heterogeneous nuclear ribonucleoprotein H1)
- DST (dystonin)
- RPL18 (ribosomal protein L18)
- TUBB (tubulin beta class I)
- CTTN (cortactin)
- TMSB10 (thymosin beta 10)
- NUCKS1 (nuclear casein kinase and cyclin dependent kinase substrate 1)
- DDX5 (DEAD-box helicase 5)
- ITGB6 (integrin subunit beta 6)
- RPS12 (ribosomal protein S12)
- PLEC (plectin)
- RPS15A (ribosomal protein S15a)
- HUWE1 (HECT, UBA and WWE domain containing E3 ubiquitin protein ligase 1)

Decreased expression (100):
- HMGCS1 (3-hydroxy-3-methylglutaryl-CoA synthase 1)
- ARIH1 (ariadne RBR E3 ubiquitin protein ligase 1)
- RAB7A (RAB7A, member RAS oncogene family)
- ACSS2 (acyl-CoA synthetase short chain family member 2)
- CATSPERB (catsper channel auxiliary subunit beta)
- PBX1 (PBX homeobox 1)
- DTNA (dystrobrevin alpha)
- POTEF (POTE ankyrin domain family member F)
- VMP1 (vacuole membrane protein 1)
- PDLIM5 (PDZ and LIM domain 5)
- MCL1 (MCL1 apoptosis regulator, BCL2 family member)
- SHANK2 (SH3 and multiple ankyrin repeat domains 2)
- GRB10 (growth factor receptor bound protein 10)
- INTS6 (integrator complex subunit 6)
- RPL35A (ribosomal protein L35a)
- ACACA (acetyl-CoA carboxylase alpha)
- MUC6 (mucin 6, oligomeric mucus/gel-forming (gene/pseudogene))
- RBM47 (RNA binding motif protein 47)
- KMT2E (lysine methyltransferase 2E (inactive))
- TBL1XR1 (TBL1X/Y related 1)
- NDRG1 (N-myc downstream regulated 1)
- FASN (fatty acid synthase)
- LARGE1 (LARGE xylosyl- and glucuronyltransferase 1)
- LUC7L3 (LUC7 like 3 pre-mRNA splicing factor)
- RCOR1 (REST corepressor 1)
- POLD3 (DNA polymerase delta 3, accessory subunit)
- VCL (vinculin)
- ELOVL5 (ELOVL fatty acid elongase 5)
- KIF16B (kinesin family member 16B)
- ZBTB20 (zinc finger and BTB domain containing 20)
- ITCH (itchy E3 ubiquitin protein ligase)
- SAMD12 (sterile alpha motif domain containing 12)
- UQCC1 (ubiquinol-cytochrome c reductase complex assembly factor 1)
- RAB22A (RAB22A, member RAS oncogene family)
- ZNF207 (zinc finger protein 207)
- SRCIN1 (SRC kinase signaling inhibitor 1)
- ATP5F1B (ATP synthase F1 subunit beta)
- LPP (LIM domain containing preferred translocation partner in lipoma)
- ENAH (ENAH actin regulator)
- UBE2E2 (ubiquitin conjugating enzyme E2 E2)
- PRRC2B (proline rich coiled-coil 2B)
- TCEA2 (transcription elongation factor A2)
- DNAH14 (dynein axonemal heavy chain 14)
- PPP1R13B (protein phosphatase 1 regulatory subunit 13B)
- RABGEF1 (RAB guanine nucleotide exchange factor 1)
- DENND1A (DENN domain containing 1A)
- ZFP36L1 (ZFP36 like 1 zinc finger CCCH-type)
- PLSCR2 (phospholipid scramblase 2)
- GMDS (GDP-mannose 4,6-dehydratase)
- MSI2 (musashi RNA binding protein 2)
- INPP4B (inositol polyphosphate-4-phosphatase type II B)
- PIK3C2A (phosphatidylinositol-4-phosphate 3-kinase catalytic subunit type 2 alpha)
- SMG1 (SMG1 nonsense mediated mRNA decay associated PI3K related kinase)
- EGR1 (early growth response 1)
- RTN3 (reticulon 3)
- VIPR2 (vasoactive intestinal peptide receptor 2)
- KIAA1217 (KIAA1217)
- DHRSX (dehydrogenase/reductase X-linked)
- TMEM41B (transmembrane protein 41B)
- CNOT1 (CCR4-NOT transcription complex subunit 1)
- TRPC4AP (transient receptor potential cation channel subfamily C member 4 associated protein)
- PCBP2 (poly(rC) binding protein 2)
- FADS2 (fatty acid desaturase 2)
- EHMT1 (euchromatic histone lysine methyltransferase 1)
- UBAP2 (ubiquitin associated protein 2)
- WAC (WW domain containing adaptor with coiled-coil)
- MRTFA (myocardin related transcription factor A)
- PDXDC1 (pyridoxal dependent decarboxylase domain containing 1)
- HSPD1 (heat shock protein family D (Hsp60) member 1)
- SHROOM3 (shroom family member 3)
- HNRNPC (heterogeneous nuclear ribonucleoprotein C)
- ARMH4 (armadillo like helical domain containing 4)
- SLC20A2 (solute carrier family 20 member 2)
- NCOA3 (nuclear receptor coactivator 3)
- RPS20 (ribosomal protein S20)
- TOM1L1 (target of myb1 like 1 membrane trafficking protein)
- KDM5B (lysine demethylase 5B)
- FARP1 (FERM, ARH/RhoGEF and pleckstrin domain protein 1)
- COBL (cordon-bleu WH2 repeat protein)
- ABL1 (ABL proto-oncogene 1, non-receptor tyrosine kinase)
- TAPBP (TAP binding protein)
- KDM2A (lysine demethylase 2A)
- FHIP1A (FHF complex subunit HOOK interacting protein 1A)
- GRB7 (growth factor receptor bound protein 7)
- PLSCR1 (phospholipid scramblase 1)
- P4HB (prolyl 4-hydroxylase subunit beta)
- PPDPF (pancreatic progenitor cell differentiation and proliferation factor)
- UNC13B (unc-13 homolog B)
- THRB (thyroid hormone receptor beta)
- ACTN4 (actinin alpha 4)
- RABGAP1 (RAB GTPase activating protein 1)
- GATAD2B (GATA zinc finger domain containing 2B)
- ADIPOR2 (adiponectin receptor 2)
- POLR2A (RNA polymerase II subunit A)
- EIF5B (eukaryotic translation initiation factor 5B)
- KMT2C (lysine methyltransferase 2C)
- RBM25 (RNA binding motif protein 25)
- MED13L (mediator complex subunit 13L)
- AGAP1 (ArfGAP with GTPase domain, ankyrin repeat and PH domain 1)
- LASP1NB (LASP1 neighbor)
